Organism: Homo sapiens
Source: Harmonizome dataset CMAP Signatures of Differentially Expressed Genes for Small Molecules
Set type: small molecule perturbation
Association: gene-small molecule associations by differential expression of gene following small molecule perturbation
Measurement: gene expression by microarray

Increased expression (97):
- ABCC2 (ATP binding cassette subfamily C member 2)
- ABI3BP (ABI family member 3 binding protein)
- ADGRB1 (adhesion G protein-coupled receptor B1)
- AIRE (autoimmune regulator)
- ANGEL2 (angel homolog 2)
- ANK3 (ankyrin 3)
- ARC (activity regulated cytoskeleton associated protein)
- ARHGEF38 (Rho guanine nucleotide exchange factor 38)
- ATXN3 (ataxin 3)
- BMERB1 (bMERB domain containing 1)
- CA9 (carbonic anhydrase 9)
- CACNG4 (calcium voltage-gated channel auxiliary subunit gamma 4)
- CDH11 (cadherin 11)
- CDKAL1 (CDKAL1 threonylcarbamoyladenosine tRNA methylthiotransferase)
- CDY1 (chromodomain Y-linked 1)
- COL18A1 (collagen type XVIII alpha 1 chain)
- CROT (carnitine O-octanoyltransferase)
- CSF2 (colony stimulating factor 2)
- DNAI2 (dynein axonemal intermediate chain 2)
- DNAJB2 (DnaJ heat shock protein family (Hsp40) member B2)
- EIF5A2 (eukaryotic translation initiation factor 5A2)
- FBXO40 (F-box protein 40)
- FCAR (Fc alpha receptor)
- FGF16 (fibroblast growth factor 16)
- FGF5 (fibroblast growth factor 5)
- FGFR2 (fibroblast growth factor receptor 2)
- FLJ11292
- FLNC (filamin C)
- GJB3 (gap junction protein beta 3)
- GTF2A1 (general transcription factor IIA subunit 1)
- H2AX (H2A.X variant histone)
- HAO2 (hydroxyacid oxidase 2)
- HCAR3 (hydroxycarboxylic acid receptor 3)
- HPGD (15-hydroxyprostaglandin dehydrogenase)
- KCNS1 (potassium voltage-gated channel modifier subfamily S member 1)
- KIF1C (kinesin family member 1C)
- KRT32 (keratin 32)
- L3MBTL1 (L3MBTL histone methyl-lysine binding protein 1)
- LEFTY1 (left-right determination factor 1)
- LILRB2 (leukocyte immunoglobulin like receptor B2)
- LILRB3 (leukocyte immunoglobulin like receptor B3)
- LRCH4 (leucine rich repeats and calponin homology domain containing 4)
- LRRC37BP1 (leucine rich repeat containing 37B pseudogene 1)
- LTBP1 (latent transforming growth factor beta binding protein 1)
- MAP1A (microtubule associated protein 1A)
- MBL1P (mannose binding lectin 1, pseudogene)
- MBOAT2 (membrane bound glycerophospholipid O-acyltransferase 2)
- MLANA (melan-A)
- MPZL1 (myelin protein zero like 1)
- MSI1 (musashi RNA binding protein 1)
- MYLK (myosin light chain kinase)
- OR2F1 (olfactory receptor family 2 subfamily F member 1)
- OSBPL10 (oxysterol binding protein like 10)
- PAPSS2 (3'-phosphoadenosine 5'-phosphosulfate synthase 2)
- PATJ (PATJ crumbs cell polarity complex component)
- PCDH9 (protocadherin 9)
- PDZK1 (PDZ domain containing 1)
- PKD1L1-AS1 (PKD1L1 antisense RNA 1)
- PKNOX2 (PBX/knotted 1 homeobox 2)
- PLCE1 (phospholipase C epsilon 1)
- PLCH1 (phospholipase C eta 1)
- PLD2 (phospholipase D2)
- PLEKHG3 (pleckstrin homology and RhoGEF domain containing G3)
- PLPP3 (phospholipid phosphatase 3)
- PLSCR3 (phospholipid scramblase 3)
- PLXNA2 (plexin A2)
- POU2F2 (POU class 2 homeobox 2)
- PRX (periaxin)
- PTGDS (prostaglandin D2 synthase)
- PTPN13 (protein tyrosine phosphatase non-receptor type 13)
- RSPH14 (radial spoke head 14 homolog)
- RTEL1 (regulator of telomere elongation helicase 1)
- SALL2 (spalt like transcription factor 2)
- SHOX2 (SHOX homeobox 2)
- SLC16A3 (solute carrier family 16 member 3)
- SLC17A7 (solute carrier family 17 member 7)
- SLC66A1 (solute carrier family 66 member 1)
- SNTA1 (syntrophin alpha 1)
- SORBS3 (sorbin and SH3 domain containing 3)
- SPRR1B (small proline rich protein 1B)
- SPTLC3 (serine palmitoyltransferase long chain base subunit 3)
- SUGP1 (SURP and G-patch domain containing 1)
- SYNDIG1 (synapse differentiation inducing 1)
- TAT (tyrosine aminotransferase)
- TBCD (tubulin folding cofactor D)
- TK2 (thymidine kinase 2)
- TM4SF1 (transmembrane 4 L six family member 1)
- TRGV5 (T cell receptor gamma variable 5)
- TRH (thyrotropin releasing hormone)
- TRIM23 (tripartite motif containing 23)
- TRIM31 (tripartite motif containing 31)
- VAV2 (vav guanine nucleotide exchange factor 2)
- WAPL (WAPL cohesin release factor)
- WWC1 (WW and C2 domain containing 1)
- YOD1 (YOD1 deubiquitinase)
- ZNF235 (zinc finger protein 235)
- ZNF639 (zinc finger protein 639)

Decreased expression (100):
ACTR8, AEN, ANP32A-IT1, ANXA2P2, ARHGEF3, ATG16L1, C5, CA5BP1, CCZ1B, CDK3, CHPF, CHRNA5, CIC, CLEC7A, CLSPN, COA7, COL9A2, CRIM1, CYP20A1, CYP2R1, DBF4B, DCAF13, DEF6, DGKG, DNAJC17,
DOK3, DPY19L2P2, DUSP2, EEF2KMT, ERO1B, FAM204A, FBXO46, FGF23, FPGS, GALT, GCH1, GFOD2, GNG7, GPR65, GSTA4, GSTCD, GTF2I, GUSBP3, HIKESHI, IKZF5, IMPDH1, IREB2, KANSL1L, KMT5A, LGR4,
LMNB1, LRFN4, LRRC37A3, LTC4S, LYRM2, LZTS3, MAP3K2, MBTPS2, MXD3, NAA80, NME6, OTUD3, PDGFD, PPAN, PRAF2, PRDM13, PRRG4, PTGES2, QTRT1, RAB33A, RELB, RETN, RHOH, RPUSD2, RRS1,
RTL8A, SETD1A, SLC31A1, SLC37A4, SMG1, SUZ12P1, TMEM183A, TMEM209, TRAPPC2L, TRIM5, TSC22D4, TTLL1, TULP4, USB1, WASF3, WDCP, XPNPEP3, ZNF134, ZNF16, ZNF197, ZNF329, ZNF37BP, ZNF573, ZNF668, ZNF76

Gene list: colecalciferol-2436
